Gene list: CPC014 ASC 24H-hy-11068-10.0
Species: Homo sapiens
Database: Enrichr library LINCS L1000 Chem Pert
Set type: genes differentially expressed after treatment with a drug or compound
Resource: https://clue.io/

Up-regulated or higher (138):
- ABHD11 (abhydrolase domain containing 11)
- AFM (afamin)
- AK2 (adenylate kinase 2)
- AKAP8 (A-kinase anchoring protein 8)
- ALPG (alkaline phosphatase, germ cell)
- AMELY (amelogenin Y-linked)
- ANXA2P1 (annexin A2 pseudogene 1)
- APEH (acylaminoacyl-peptide hydrolase)
- APMAP (adipocyte plasma membrane associated protein)
- APOA1 (apolipoprotein A1)
- APOOL (apolipoprotein O like)
- ARFRP1 (ARF related protein 1)
- ARHGAP25 (Rho GTPase activating protein 25)
- ARHGEF7 (Rho guanine nucleotide exchange factor 7)
- ARID4B (AT-rich interaction domain 4B)
- ARL2BP (ARF like GTPase 2 binding protein)
- ARPC4 (actin related protein 2/3 complex subunit 4)
- ASMT (acetylserotonin O-methyltransferase)
- ASMTL (acetylserotonin O-methyltransferase like)
- ATG3 (autophagy related 3)
- ATP1A1 (ATPase Na+/K+ transporting subunit alpha 1)
- ATP5MG (ATP synthase membrane subunit g)
- ATP9A (ATPase phospholipid transporting 9A)
- ATXN7L1 (ataxin 7 like 1)
- BAZ2A (bromodomain adjacent to zinc finger domain 2A)
- BCL2L1 (BCL2 like 1)
- BEND5 (BEN domain containing 5)
- BFSP2 (beaded filament structural protein 2)
- BNC2 (basonuclin zinc finger protein 2)
- BRAP (BRCA1 associated protein)
- BTRC (beta-transducin repeat containing E3 ubiquitin protein ligase)
- C6orf62 (chromosome 6 open reading frame 62)
- CAB39 (calcium binding protein 39)
- CACNA1A (calcium voltage-gated channel subunit alpha1 A)
- CACNB1 (calcium voltage-gated channel auxiliary subunit beta 1)
- CALCRL (calcitonin receptor like receptor)
- CALHM2 (calcium homeostasis modulator family member 2)
- CALM1 (calmodulin 1)
- CAND1 (cullin associated and neddylation dissociated 1)
- CAPZA2 (capping actin protein of muscle Z-line subunit alpha 2)
- CASP10 (caspase 10)
- CBFA2T2 (CBFA2/RUNX1 partner transcriptional co-repressor 2)
- CCL18 (C-C motif chemokine ligand 18)
- CCNH (cyclin H)
- CD40 (CD40 molecule)
- CD44 (CD44 molecule (IN blood group))
- CD47 (CD47 molecule)
- CDC14B (cell division cycle 14B)
- CDC45 (cell division cycle 45)
- CEACAM1 (CEA cell adhesion molecule 1)
- CEP135 (centrosomal protein 135)
- CGREF1 (cell growth regulator with EF-hand domain 1)
- CHCHD7 (coiled-coil-helix-coiled-coil-helix domain containing 7)
- CHKB (choline kinase beta)
- CLCNKB (chloride voltage-gated channel Kb)
- CLN5 (CLN5 lysosomal BMP synthase)
- CNOT2 (CCR4-NOT transcription complex subunit 2)
- COPS7A (COP9 signalosome subunit 7A)
- COQ8A (coenzyme Q8A)
- CPS1 (carbamoyl-phosphate synthase 1)
- CPS1-IT1 (CPS1 intronic transcript 1)
- CRB1 (crumbs cell polarity complex component 1)
- CREBZF (CREB/ATF bZIP transcription factor)
- CXCL13 (C-X-C motif chemokine ligand 13)
- DCUN1D4 (defective in cullin neddylation 1 domain containing 4)
- DHRS9 (dehydrogenase/reductase 9)
- DNAJA2 (DnaJ heat shock protein family (Hsp40) member A2)
- DNPEP (aspartyl aminopeptidase)
- DRD1 (dopamine receptor D1)
- EDN1 (endothelin 1)
- EDRF1 (erythroid differentiation regulatory factor 1)
- EMC7 (ER membrane protein complex subunit 7)
- ENPP1 (ectonucleotide pyrophosphatase/phosphodiesterase 1)
- EPM2AIP1 (EPM2A interacting protein 1)
- EPN1 (epsin 1)
- EVL (Enah/Vasp-like)
- FAM184A (family with sequence similarity 184 member A)
- FAM234B (family with sequence similarity 234 member B)
- FBXW10B (F-box and WD repeat domain containing 10B)
- FZD1 (frizzled class receptor 1)
- G6PC2 (glucose-6-phosphatase catalytic subunit 2)
- GABRP (gamma-aminobutyric acid type A receptor subunit pi)
- GAPDH (glyceraldehyde-3-phosphate dehydrogenase)
- GNA11 (G protein subunit alpha 11)
- GNAI3 (G protein subunit alpha i3)
- GNAS (GNAS complex locus)
- GORASP2 (golgi reassembly stacking protein 2)
- GOSR1 (golgi SNAP receptor complex member 1)
- GP9 (glycoprotein IX platelet)
- H2BC21 (H2B clustered histone 21)
- HDGFL3 (HDGF like 3)
- HFE (homeostatic iron regulator)
- HLA-DRA (major histocompatibility complex, class II, DR alpha)
- HLF (HLF transcription factor, PAR bZIP family member)
- HNF4A (hepatocyte nuclear factor 4 alpha)
- HNRNPF (heterogeneous nuclear ribonucleoprotein F)
- HSPA8 (heat shock protein family A (Hsp70) member 8)
- HYOU1 (hypoxia up-regulated 1)
- IFNA2 (interferon alpha 2)
- IGF1R (insulin like growth factor 1 receptor)
- ISL1 (ISL LIM homeobox 1)
- KCNS3 (potassium voltage-gated channel modifier subfamily S member 3)
- KIF5C (kinesin family member 5C)
- L1CAM (L1 cell adhesion molecule)
- MELK (maternal embryonic leucine zipper kinase)
- MIS18A (MIS18 kinetochore protein A)
- MRM1 (mitochondrial rRNA methyltransferase 1)
- NABP2 (nucleic acid binding protein 2)
- NFIB (nuclear factor I B)
- NFX1 (nuclear transcription factor, X-box binding 1)
- NPC1 (NPC intracellular cholesterol transporter 1)
- NTRK2 (neurotrophic receptor tyrosine kinase 2)
- NUDT7 (nudix hydrolase 7)
- PAN2 (poly(A) specific ribonuclease subunit PAN2)
- PMVK (phosphomevalonate kinase)
- POLR2K (RNA polymerase II, I and III subunit K)
- POU5F1P4 (POU class 5 homeobox 1 pseudogene 4)
- PPARD (peroxisome proliferator activated receptor delta)
- PRDX3 (peroxiredoxin 3)
- PROS1 (protein S)
- PSMA7 (proteasome 20S subunit alpha 7)
- RAB3GAP2 (RAB3 GTPase activating non-catalytic protein subunit 2)
- RRP12 (ribosomal RNA processing 12 homolog)
- SERPINA6 (serpin family A member 6)
- SMAD3 (SMAD family member 3)
- SMARCD2 (SWI/SNF related BAF chromatin remodeling complex subunit D2)
- SYK (spleen associated tyrosine kinase)
- TGFBR2 (transforming growth factor beta receptor 2)
- TMEM230 (transmembrane protein 230)
- TSKU (tsukushi, small leucine rich proteoglycan)
- UBE2L6 (ubiquitin conjugating enzyme E2 L6)
- UBTD1 (ubiquitin domain containing 1)
- UTP25 (UTP25 small subunit processome component)
- VAT1 (vesicle amine transport 1)
- VIPAS39 (VPS33B interacting protein, apical-basolateral polarity regulator, spe-39 homolog)
- WIPF2 (WAS/WASL interacting protein family member 2)
- XBP1 (X-box binding protein 1)
- ZNF821 (zinc finger protein 821)

Down-regulated or lower (80):
- AARS1 (alanyl-tRNA synthetase 1)
- ABCG4 (ATP binding cassette subfamily G member 4)
- ADCYAP1 (adenylate cyclase activating polypeptide 1)
- ADRB3 (adrenoceptor beta 3)
- ALDH9A1 (aldehyde dehydrogenase 9 family member A1)
- ALDOA (aldolase, fructose-bisphosphate A)
- ANKRA2 (ankyrin repeat family A member 2)
- ARID4B (AT-rich interaction domain 4B)
- ARMH3 (armadillo like helical domain containing 3)
- ATP2B2 (ATPase plasma membrane Ca2+ transporting 2)
- BDH2 (3-hydroxybutyrate dehydrogenase 2)
- CACNA1A (calcium voltage-gated channel subunit alpha1 A)
- CBFA2T2 (CBFA2/RUNX1 partner transcriptional co-repressor 2)
- CD55 (CD55 molecule (Cromer blood group))
- CEP164 (centrosomal protein 164)
- CLEC1B (C-type lectin domain family 1 member B)
- CNOT4 (CCR4-NOT transcription complex subunit 4)
- CNOT8 (CCR4-NOT transcription complex subunit 8)
- COLGALT2 (collagen beta(1-O)galactosyltransferase 2)
- CPD (carboxypeptidase D)
- CTNNAL1 (catenin alpha like 1)
- CXCR5 (C-X-C motif chemokine receptor 5)
- DBP (D-box binding PAR bZIP transcription factor)
- DKFZP434A062 (uncharacterized LOC26102)
- DLGAP4 (DLG associated protein 4)
- DPT (dermatopontin)
- ECHDC2 (enoyl-CoA hydratase domain containing 2)
- EFCAB11 (EF-hand calcium binding domain 11)
- EPAS1 (endothelial PAS domain protein 1)
- ERAL1 (Era like 12S mitochondrial rRNA chaperone 1)
- EVA1B (eva-1 homolog B)
- FABP6 (fatty acid binding protein 6)
- FAM50A (family with sequence similarity 50 member A)
- FASTKD5 (FASTK mitochondrial RNA regulator 5)
- FBP2 (fructose-bisphosphatase 2)
- FOXM1 (forkhead box M1)
- FRMPD4 (FERM and PDZ domain containing 4)
- GJD2 (gap junction protein delta 2)
- GPX1 (glutathione peroxidase 1)
- IDUA (alpha-L-iduronidase)
- IFI44L (interferon induced protein 44 like)
- IL17RB (interleukin 17 receptor B)
- INF2 (inverted formin 2)
- KIAA0894
- LHCGR (luteinizing hormone/choriogonadotropin receptor)
- MLN (motilin)
- MPZL1 (myelin protein zero like 1)
- NALF2 (NALCN channel auxiliary factor 2)
- NEU2 (neuraminidase 2)
- NFIL3 (nuclear factor, interleukin 3 regulated)
- NRF1 (nuclear respiratory factor 1)
- NTRK2 (neurotrophic receptor tyrosine kinase 2)
- NUCB2 (nucleobindin 2)
- PHC1 (polyhomeotic homolog 1)
- PLEKHH3 (pleckstrin homology, MyTH4 and FERM domain containing H3)
- POLB (DNA polymerase beta)
- POLR1HASP (POLR1H antisense, pseudogene)
- PPP2R5B (protein phosphatase 2 regulatory subunit B'beta)
- PPP2R5D (protein phosphatase 2 regulatory subunit B'delta)
- PRDX6 (peroxiredoxin 6)
- PROM1 (prominin 1)
- PTPRO (protein tyrosine phosphatase receptor type O)
- RADX (RPA1 related single stranded DNA binding protein, X-linked)
- RASGRP2 (RAS guanyl releasing protein 2)
- RNF34 (ring finger protein 34)
- RRN3 (RNA polymerase I transcription factor RRN3)
- SMYD3 (SET and MYND domain containing 3)
- SPICE1 (spindle and centriole associated protein 1)
- SYNRG (synergin gamma)
- TARBP1 (tRNA guanosine 2 -O-methyltransferase TARBP1)
- TBC1D1 (TBC1 domain family member 1)
- TCAF1 (TRPM8 channel associated factor 1)
- TCP11L1 (t-complex 11 like 1)
- TERF1 (telomeric repeat binding factor 1)
- WDR83OS (WD repeat domain 83 opposite strand)
- YIPF1 (Yip1 domain family member 1)
- ZNF839 (zinc finger protein 839)
- ZNRF4 (zinc and ring finger 4)
- ZP2 (zona pellucida glycoprotein 2)
- ZRSR2 (zinc finger CCCH-type, RNA binding motif and serine/arginine rich 2)
